# BRD-K52379519

Organism: Homo sapiens
Source: Harmonizome dataset LINCS L1000 CMAP Chemical Perturbation Consensus Signatures
Set type: small molecule perturbation
Association: gene-small molecule associations by differential expression of gene following small molecule perturbation
Measurement: gene expression by L1000 assay

Increased expression (171):
CCND3, ARL4C, COL7A1, S100A3, ACTN1, DHX9, BMP1, POLR1C, PPME1, CTSB, HSP90AA1, ATP1B1, HMGB1, CTSZ, TMC6, TCIRG1, ACTN4, NFIX, AP1B1, CCL2, PHF10, YWHAZ, TOMM40, NBPF10, INPPL1,
TNC, CFAP298, PMAIP1, PFKP, HIPK2, IER3, BAZ1A, SLC36A1, NFIC, LRRN2, CBX6, MXRA5, JAG1, POTEKP, IMPDH1, TCF4, CUL9, SRF, PTPRF, PDE9A, GMIP, PWP2, DPP3, TMEM132A, ILF3,
TRAPPC14, GGA3, PA2G4, HMGA1, EHD1, GPC1, IKBKB, MAP7D1, SERPINE1, JPT2, POLG, KRT8, CSGALNACT1, SEC14L2, KDM5B, LRP5, CA9, LOXL1, APBB1, INTS5, DDB1, ZNF395, TPM1, ZNF281, SDCBP,
FURIN, NASP, CHD4, SETD1A, OTUB1, SRRM1, IGSF3, PEX6, CLUH, CLEC4M, RASGRP1, HDAC9, SLC29A1, LIMD2, ERICH1, UBAP2L, SNX27, RALGDS, NCR3, RNASEL, RGL2, RRAGA, SNTB2, EIF4G1, IL4R,
REC8, APLP2, CCR1, CPT1A, NOP56, DSP, PMEPA1, RBM8A, STAT3, CDK20, CAMKV, LMNA, KDM1A, B4GALT2, PORCN, ATAT1, COL6A1, MEGF6, MEN1, RAD23A, SMARCA5, COL1A1, RBM25, ZNF629, SAFB,
MARK2, PRPF3, HSPG2, INPP5A, TRIM17, ATP1B3, CD1A, CACNA1I, CPNE7, GPR132, LBH, ARHGEF1, H1-6, TCOF1, TSC22D4, CERS2, DTX2, EGR1, H2AX, CAPN1, ITGA3, APOL1, FILIP1L, ITGA5, KMT2A,
CIC, BACE1, NPEPPS, PCDHA3, TARDBP, LPAR2, GGA2, S100A2, CLCF1, CWC25, DDR1, MSL1, PNPLA2, ARHGEF17, KRT36, ZER1, EFEMP2, DNM1, UNC93B1, API5, CSF3R

Decreased expression (283):
PCK2, DDIT4, TXNDC15, PSAT1, ASNS, PSPH, XPOT, MANF, HAX1, INHBE, NUCB2, EIF4EBP1, WARS1, PHGDH, HERPUD1, TMEM267, SPINK1, SLC1A4, SSR2, RAD17, HYOU1, CEBPG, ERP44, ERO1B, KLK12,
TMEM268, ZNF362, ZNF189, SLC7A11, XBP1, MBNL2, DERL2, YARS1, TOM1L1, TRIB3, UPK3A, MTHFD2, PDIA2, SARS1, SSR4, MTNR1A, SPATS2, SDF2L1, TMEM39A, GARS1, TBCCD1, SLC33A1, MAGOHB, MRPS18C, CRELD2,
CLPS, FUT1, CHAC1, IFRD1, DTWD1, ATP6V0A2, YIPF4, HSPA13, HUS1, SPCS3, HSPBAP1, DCAF17, FGF21, CLCN5, CEP152, HHIPL2, CTH, SLITRK5, ZNF419, TMEM208, ATF4, IARS1, AARS1, SLC5A12, NIBAN1,
AZI2, FICD, CEP162, LDHAL6B, IBTK, GID4, SLC6A14, CYP20A1, SEL1L, ISCU, SEC61B, PNLIP, PLA2G10, EIF1, STC2, CARS1, NACA2, ATF2, CDC25C, NARS1, NANS, SLC3A2, ZNF140, GOT1, IQCB1,
ASCC1, PDIA6, GP2, GLT8D1, CCDC59, RHOQ, MAGT1, CMKLR2, DNAJB9, TIPIN, PYROXD1, ZBED8, IL37, RPS27A, RAD52, BET1, CCDC91, ADGRV1, SHMT2, PSMC3IP, DSN1, FBXL4, DGKE, ATXN3, ADAM3A,
VPS50, JTB, ZSCAN5A, SLC31A1, ZSCAN12, UGDH, RIOK2, CHML, KIF18A, DNAJC10, ACTMAP, SMIM2, RAB33B, LSM8, TMED2, MTRR, ZCCHC8, TSLIG2, EIF2S2, GNRHR, KCNMB4, ZFAND1, AGA, GOLT1B, IL1A,
ZNF770, C10orf88, MIS12, BRCA2, WDR25, ZCCHC4, CRCT1, MAPKAPK5-AS1, SMIM7, BRAP, SSR1, THAP9, AIRIM, TBXT, SNX29P2, ZNF473, GALK2, FKBP11, NR2C1, ANKRD7, WDR45, TNFRSF17, CLCC1, MCUR1, PCGF1,
TEFM, RPL26, GDAP2, METTL22, HSD17B7, LRRC20, CACNA1D, WDR33, TAS2R10, GMPPA, GOSR2, IMPACT, ARHGEF2, NAA16, EFCAB11, MRPL52, PLK4, MED7, HESX1, DEFB4A, TMEM97, ABCA12, UQCR11, PPP2R3C, SLC35B1,
CDKN1B, IL36RN, RAD51AP1, PIGA, ZBTB7C, KCNK12, SKA1, POP5, ECI1, MANEA, CMAS, SYNPO2L, BPNT1, BTG2-DT, EAF2, OR2B2, SLC1A5, RTN1, R3HCC1L, TMEM258, RECQL, ALG5, PRKAA1, SLC25A31, MARS1,
THAP9-AS1, RPL35A, SIGLEC6, CRADD, WDR41, DNAJC28, ATOX1, CPEB3, REXO5, ICAM2, TEX14, RBM48, PIWIL1, TMEM184C, EIF1B, OSER1, AUNIP, CHEK2, SEC22A, PDIA3, MYOZ2, SEC61A1, MORC1, ZNF391, XPO4,
SEL1L3, EOLA2, ODR4, GPALPP1, VIPAS39, SLC6A9, PCYT1B, EPHX3, MCTP1, PCSK1, PRSS1, DYNLT3, MRPS31, SPC25, PDE6C, ZFP69B, FER, CBLL1, RBMXL2, KLF8, CUZD1, EPPIN, RPL15, CDC6, BMP2K,
PPEF1, NHEJ1, GOLPH3L, CYP7A1, SPACA1, COX5B, DHRS7, GIN1
